Organism: Homo sapiens
Source: Harmonizome dataset Tahoe Therapeutics Tahoe 100M Perturbation Atlas
Set type: drug perturbation
Association: gene-drug perturbation associations by differential expression of gene following drug perturbation
Measurement: gene expression by RNA-seq

Increased expression (100):
- UAP1 (UDP-N-acetylglucosamine pyrophosphorylase 1)
- HSP90AA1 (heat shock protein 90 alpha family class A member 1)
- SERPINE1 (serpin family E member 1)
- NPM1 (nucleophosmin 1)
- TXNRD1 (thioredoxin reductase 1)
- TM4SF1 (transmembrane 4 L six family member 1)
- SMURF2 (SMAD specific E3 ubiquitin protein ligase 2)
- FLNB (filamin B)
- SAMD4A (sterile alpha motif domain containing 4A)
- RAI1 (retinoic acid induced 1)
- PSD3 (pleckstrin and Sec7 domain containing 3)
- SRGAP1 (SLIT-ROBO Rho GTPase activating protein 1)
- ASAP1 (ArfGAP with SH3 domain, ankyrin repeat and PH domain 1)
- FMNL2 (formin like 2)
- PLK2 (polo like kinase 2)
- MACF1 (microtubule actin crosslinking factor 1)
- EZR (ezrin)
- HSPA9 (heat shock protein family A (Hsp70) member 9)
- EEF2 (eukaryotic translation elongation factor 2)
- EREG (epiregulin)
- DLG1 (discs large MAGUK scaffold protein 1)
- ASAP2 (ArfGAP with SH3 domain, ankyrin repeat and PH domain 2)
- DNAJC5 (DnaJ heat shock protein family (Hsp40) member C5)
- HSP90B1 (heat shock protein 90 beta family member 1)
- MKI67 (marker of proliferation Ki-67)
- SRRM2 (serine/arginine repetitive matrix 2)
- ANKRD11 (ankyrin repeat domain 11)
- CFAP299 (cilia and flagella associated protein 299)
- TRIO (trio Rho guanine nucleotide exchange factor)
- KPNA4 (karyopherin subunit alpha 4)
- TOP2A (DNA topoisomerase II alpha)
- ENO1 (enolase 1)
- HSP90AB1 (heat shock protein 90 alpha family class B member 1)
- CENPF (centromere protein F)
- ZEB1 (zinc finger E-box binding homeobox 1)
- DST (dystonin)
- CD44 (CD44 molecule (IN blood group))
- EIF3A (eukaryotic translation initiation factor 3 subunit A)
- HNRNPU (heterogeneous nuclear ribonucleoprotein U)
- CMIP (c-Maf inducing protein)
- DIAPH3 (diaphanous related formin 3)
- FERMT1 (FERM domain containing kindlin 1)
- RTN4 (reticulon 4)
- PHLDB2 (pleckstrin homology like domain family B member 2)
- KRT18 (keratin 18)
- ARHGAP29 (Rho GTPase activating protein 29)
- IMMP2L (inner mitochondrial membrane peptidase subunit 2)
- CRIM1 (cysteine rich transmembrane BMP regulator 1)
- SET (SET nuclear proto-oncogene)
- CALM2 (calmodulin 2)
- SEMA3C (semaphorin 3C)
- HSPA8 (heat shock protein family A (Hsp70) member 8)
- MYH9 (myosin heavy chain 9)
- TPM3 (tropomyosin 3)
- EIF5 (eukaryotic translation initiation factor 5)
- SYNCRIP (synaptotagmin binding cytoplasmic RNA interacting protein)
- SDCCAG8 (SHH signaling and ciliogenesis regulator SDCCAG8)
- RASA2 (RAS p21 protein activator 2)
- SFPQ (splicing factor proline and glutamine rich)
- FUS (FUS DNA/RNA binding protein)
- TPM4 (tropomyosin 4)
- WDR43 (WD repeat domain 43)
- SPIRE1 (spire type actin nucleation factor 1)
- RABGEF1 (RAB guanine nucleotide exchange factor 1)
- TSC22D2 (TSC22 domain family member 2)
- IGF2BP2 (insulin like growth factor 2 mRNA binding protein 2)
- CSNK1A1 (casein kinase 1 alpha 1)
- EIF4G1 (eukaryotic translation initiation factor 4 gamma 1)
- DPYSL2 (dihydropyrimidinase like 2)
- NOLC1 (nucleolar and coiled-body phosphoprotein 1)
- AREG (amphiregulin)
- PODXL (podocalyxin like)
- ASPM (assembly factor for spindle microtubules)
- SRPK1 (SRSF protein kinase 1)
- RAPH1 (Ras association (RalGDS/AF-6) and pleckstrin homology domains 1)
- RASAL2 (RAS protein activator like 2)
- TFRC (transferrin receptor)
- RPS12 (ribosomal protein S12)
- UACA (uveal autoantigen with coiled-coil domains and ankyrin repeats)
- TEAD1 (TEA domain transcription factor 1)
- PRKDC (protein kinase, DNA-activated, catalytic subunit)
- HNRNPA2B1 (heterogeneous nuclear ribonucleoprotein A2/B1)
- CMSS1 (cms1 ribosomal small subunit homolog)
- SPTBN1 (spectrin beta, non-erythrocytic 1)
- PPP3CA (protein phosphatase 3 catalytic subunit alpha)
- RPLP2 (ribosomal protein lateral stalk subunit P2)
- RBM25 (RNA binding motif protein 25)
- PUS7 (pseudouridine synthase 7)
- CAPRIN2 (caprin family member 2)
- DDAH1 (dimethylarginine dimethylaminohydrolase 1)
- CEP170 (centrosomal protein 170)
- DNAJB6 (DnaJ heat shock protein family (Hsp40) member B6)
- PTPRF (protein tyrosine phosphatase receptor type F)
- SMC4 (structural maintenance of chromosomes 4)
- TRA2B (transformer 2 beta homolog)
- ZFAND3 (zinc finger AN1-type containing 3)
- RPS6 (ribosomal protein S6)
- ATP2B4 (ATPase plasma membrane Ca2+ transporting 4)
- OSBPL8 (oxysterol binding protein like 8)
- CKAP5 (cytoskeleton associated protein 5)

Decreased expression (100):
GAPDH, SCD, ERO1A, VIM, LDHA, RASSF8, LOC112694756, WWTR1, TMSB10, HSPA5, PGK1, WARS1, TP63, HMGA1, FTH1, NFAT5, EGR1, HIVEP3, RPL35A, RIGI, GNGT1, HDAC9, SQSTM1, PHLDA1, KDM4C,
TUBB, WSB1, TSC22D1, GCNT2, PHF21A, LMAN1, BCAS3, MBD5, NPAS2, GPRC5A, ENO2, SOD2, STAT1, SERPINB1, ZMYND8, TAPBP, SEMA4B, RPLP1, EIF1, PTP4A2, SERPINB9, MINDY2, FTL, PTMA, UBE2E3,
TTC3, AHNAK, TUT4, GNPDA1, PHF3, AFF4, DOCK11, AHNAK2, SMYD3, PJA2, SLC25A36, ANGPTL4, TNFRSF6B, ANKRD50, MT1X, KLHL24, NBEAL1, STAG2, CNOT2, SHC1, BABAM2, IGF2BP3, RAB2A, SMARCA1, ARRDC3,
TAS2R14, PIAS2, IFNGR2, TMEM123, MAP3K2, ARHGAP12, CYB5B, KDM3A, ZNF292, LASP1, TBC1D32, ERBIN, ITGB4, RTN3, GNB1, IFIH1, LRRC49, TRERF1, DENND5B, SNX14, CD109, MED13, UBE4B, VDAC1, GSK3B

Gene set: Daptomycin_MIA PaCa-2
Daptomycin perturbation in MIA PaCa-2 cell line (Tahoe Therapeutics)
